Organism: Mus musculus
Source: Enrichr library Microbe Perturbations from GEO
Set type: genes differentially expressed after infection
Resource: http://www.ncbi.nlm.nih.gov/geo/

Up-regulated or higher (272):
Cfap68, C9orf72, A530040E14Rik, Abca1, Abcb1b, Abracl, Acaa1a, Acod1, Acot13, Acp2, Acp5, Acsl1, Aldoa, Aldoart2, Ampd3, Anxa2, Aoah, App, Arhgdib, Ash1l, AW112010, B2m, Bcl3, Bhlhe40, Birc3,
Bst1, Btg1, C1ra, C3, C4a, C78513, Calm1, Ca6, Casp4, Cast, Cav1, Ccl3, Ccl5, Ccrl2, Cd24a, Cd302, Cd40, Cd47, Cd74, Cds2, Ceacam1, Cebpb, Chchd10, Clcn5, Clec4e,
Cmpk2, Colgalt1, Cox6a1, Cox6a2, Cpt1a, Crlf3, Ctnnbip1, Ctrb1, Ctsc, Cx3cl1, Cxcl10, Cxcl2, Cyb5a, Cybb, Ddit3, Dmwd, Dnaaf10, Dnajb11, Dnajc10, Dock5, Eci2, Eif4ebp1, Emp3, Eno1b, Ets2,
Evi5, Ezr, F10, Fam162a, Fbxl3, Fkbp1b, Fpr1, Fpr2, Fxyd2, Gbe1, Gbp2, Gbp3, Gbp7, Gch1, Gclm, Gdpd3, Ggh, Ghrl, Gmfg, Gngt2, Gpd2, Gpr137b, Gpr137b-ps, Gzma, H2-Aa,
H2-Ab1, H2-D1, H2-K1, H2-K2, H2-L, H2-M2, H2-Q7, H2-T22, Hck, Herpud1, Hif1a, Hopx, Hp, Hspa1a, Hspa5, Icam1, Ier2, Ifi203, Ifi204, Ifi35, Ifi47, Ifih1, Ifit1, Ifit2, Ifit3,
Ifitm3, Ifrd1, Igtp, Il13ra1, Il1a, Inhba, Ino80c, Irf1, Irf7, Irgm1, Irgm2, Isg15, Isg20, Itgal, Itgb2, Kcna3, Kctd12, Klf2, Klf3, Klf4, Klf7, Kmt5a, Lcp2, Ldha, Lgals3bp,
Lmo4, Lpcat3, Ly6e, Ly75, Lyz2, Man1a, Mapkapk2, Marco, Mcoln2, Mfhas1, Mmp14, Ifi211, Ms4a6c, Mthfr, Mtrf1l, Mx1, Mx2, Myadm, Mycbp2, Myh14, N4bp1, Nab1, Nampt, Ncf4, Nfe2,
Nfic, Nfkb1, Nfkbia, Nfkbiz, Nr1h3, Nupr1, Olr1, Ostf1, P4ha1, Pag1, Papss2, Pcdha11, Pdia3, Pdk1, Peli1, Pfkp, Pgk1, Phtf2, Pigk, Pla2g4a, Pla2g7, Plaur, Plxnd1, Pnp, Polr2c,
Ppib, Prdx1, Prdx5, Procr, Psmb9, Psmd9, Ptges, Ptgir, Ptgr1, Ptpro, Pxn, Rasa4, Rela, Rgcc, Rhoa, Rhob, Rhoq, Rnaset2a, Rps6ka4, Rsad2, S100a8, Saa3, Samhd1, Septin10, Sfn,
Sgk1, Shisa5, Slc10a6, Slc20a1, Slc35b1, Slc35e4, Slc66a3, Slc7a11, Slc7a2, Slc7a7, Slfn2, Slfn4, Slpi, Smpdl3a, Snx10, Sod2, Spata13, Spta1, Sptbn1, Srgn, Srst, St3gal1, Stab1, Stat1, Tank,
Tap1, Tent5c, Tgtp1, Tiparp, Tmem43, Tnf, Tnfaip2, Tnfrsf1a, Tnfrsf1b, Tpst1, Traf1, Traf3, Trib3, Trim25, Tsku, Tspo, Ugcg, Uqcrq, Usp18, Vamp8, Zc3h12c, Znfx1

Down-regulated or lower (328):
2610201A13Rik, 5031439G07Rik, Abcb4, Abcd3, Acta2, Actg1, Adam8, Adh5, Adi1, Adsl, Adss1, ADSS, Ago2, AI503316, Akap8l, Alas1, Alcam, Angptl2, Antxr2, Anxa1, Anxa3, Apoe, Atf3, Atg13, Atp13a1,
Atp6v0b, Atp6v1c1, Atp6v1h, AU020206, AU040320, Azin1, B4galt6, BC031181, Bcl6, Bgn, Blnk, Btg2, C1qa, C1qb, C1qc, C3ar1, Cadm1, Capn5, Cavin3, Cbx6, Ccl2, Ccng1, Ccr5, Cct5, Cd28,
Cd52, Cd5l, Cd63, Cd9, Cd93, Cdk18, Cdk8, Cdkn1c, Cdt1, Cebpd, Cebpz, Cherp, Clk1, Cln6, Cnn2, Cnn3, Cog6, Col1a2, Col4a1, Col5a2, Comt, Coro1b, Cpe, Crnkl1, Csf1,
Csnk1e, Csnk1g2, Csrp1, Cst3, Ctnnb1, Ctsb, Ctsd, Ctsl, Cyp1b1, Dab2, Daglb, Dap, Dcaf1, Dcn, Dcun1d5, Dhrs1, Dhrs3, Dhx36, Dnaja1, Dnase1l1, Dpagt1, Dpm3, Dync1i2, Dynlt1a, Eef2,
Egr2, Eid1, Eif3d, Emc6, Emp1, Entpd1, Eps8, Etf1, Etnk1, Etv1, Evl, Fabp5, Fadd, Fads1, Fam171a1, Fam50a, Fbln2, Fbxo8, Fkbp9, Fh1, Folr2, Foxo3, Fuca1, Gabarapl1, Gadd45b,
Gdi1, Gja1, Glb1, Glod4, Gm10845, Pira13, Gm2a, Golph3l, Gpr65, Gps1, Gsn, Gstm1, Gtf2b, Gtpbp4, Guk1, Gusb, Gyg1, Gk, H1f2, H2bc4, H6pd, Haus3, Hbegf, Hexa, Hfe,
Hgsnat, Hhex, Hint1, Hmgcs1, Hmgn1, Hnrnph1, Hnrnpr, Hsph1, Hyal1, Ifi27, Ifi30, Il1rn, Il7r, Ints14, Isca1, Itga6, Itgax, Itm2c, Ivns1abp, Jkamp, Jund, Kctd10, Kdelr3, Kif2a, Kif3c,
Kitl, Leprot, Lgals1, Lgmn, Lipa, Lpl, Ly86, Map1lc3b, Map1s, Map2k5, Marcks, Mast3, Matk, Mcm3, Med12, Mfge8, Mindy1, Mmp12, Mmp13, Mpv17, Mrc1, Mrpl24, Msmo1, Myo1e, Nap1l1,
Napsa, Nav2, Ndufa5, Ndufb8, Ndufs3, Nek6, Nf2, Nicn1, Nkiras2, Nme3, Npm1, Nrp1, Nsa2, Ogt, Ola1, Osbpl5, Paip2, Pcyt2, Pdrg1, Pdxk, Pea15a, Phb2, Phldb2, Pitpnc1, Pkp4,
Plau, Plbd1, Pld3, Plk3, Plpbp, Pnpla2, Por, Postn, Prdx4, Prkacb, Prkar1a, Prnp, Psmd6, Ptger4, Ptgis, Ptk2b, Ptpre, Pum2, Qdpr, R3hdm1, Rab11fip5, Rab24, Rab34, Rabggta, Rabggtb,
Rac2, Rars2, Rbmxl1, Rcan1, Rdh11, Rgs10, Rgs16, Rgs2, Rin2, Rpa1, Rpl13, Rpl28, Rpl3, Rpl36, Rpl37a, Rpl6, Rplp1, Rps6ka2, Rrp1, Rtf2, Sdcbp, Sdhc, Sec23ip, Sesn1, Sft2d1,
Skap2, Slc39a8, Slc50a1, Slc66a2, Snrpd2, Spp1, Sprr1b, Spsb1, Spsb2, Sptssa, St8sia4, Stam, Stk11ip, Syngr1, Tbl1xr1, Tbxas1, Tceal9, Tcn2, Tec, Tesk1, Thbs1, Thumpd1, Timp3, Tmed3, Tmem165,
Tmem176b, Tmem205, Tmem68, Tmem71, Tnfaip8, Tpm1, Triap1, Trim28, Trnt1, Tsc22d1, Tspan13, Tspan4, Ttc3, Txndc16, Ugdh, Utp3, Utp4, Vkorc1, Vopp1, Xdh, Xrcc6, Ywhah, Zdhhc14, Zfp36l1, Zmym4,
Zfp148, Zfp692, Zwint

Gene set: Sendai virus_mouse_macrophages_GSE2935_microbe:309
Study: GSE2935
